Organism: Homo sapiens
Source: Enrichr library LINCS L1000 Chem Pert
Set type: genes differentially expressed after treatment with a drug or compound
Resource: https://clue.io/

Up-regulated or higher (46):
- CPE (carboxypeptidase E)
- CERK (ceramide kinase)
- PDK4 (pyruvate dehydrogenase kinase 4)
- ID2 (inhibitor of DNA binding 2)
- PRDX2 (peroxiredoxin 2)
- SLC38A2 (solute carrier family 38 member 2)
- IRS2 (insulin receptor substrate 2)
- NFIL3 (nuclear factor, interleukin 3 regulated)
- KIF5C (kinesin family member 5C)
- SUV39H1 (SUV39H1 histone lysine methyltransferase)
- PLCB1 (phospholipase C beta 1)
- NELL2 (neural EGFL like 2)
- TSC22D3 (TSC22 domain family member 3)
- MEIS2 (Meis homeobox 2)
- SATB1 (SATB homeobox 1)
- PLAAT3 (phospholipase A and acyltransferase 3)
- GDF15 (growth differentiation factor 15)
- HOXA5 (homeobox A5)
- DPP4 (dipeptidyl peptidase 4)
- SORD (sorbitol dehydrogenase)
- RARRES1 (retinoic acid receptor responder 1)
- SKAP2 (src kinase associated phosphoprotein 2)
- ARG2 (arginase 2)
- PLXND1 (plexin D1)
- IGFBP2 (insulin like growth factor binding protein 2)
- TMT1A (thiol methyltransferase 1A)
- GPM6A (glycoprotein M6A)
- TCIM (transcriptional and immune response regulator)
- DSG2 (desmoglein 2)
- TXNIP (thioredoxin interacting protein)
- EPHA3 (EPH receptor A3)
- ETV1 (ETS variant transcription factor 1)
- MAN1A1 (mannosidase alpha class 1A member 1)
- RGS2 (regulator of G protein signaling 2)
- HOXB7 (homeobox B7)
- SERPINI1 (serpin family I member 1)
- MAOB (monoamine oxidase B)
- DDIT4 (DNA damage inducible transcript 4)
- CRYBG1 (crystallin beta-gamma domain containing 1)
- GATM (glycine amidinotransferase)
- HBB (hemoglobin subunit beta)
- TDO2 (tryptophan 2,3-dioxygenase)
- CXCL9 (C-X-C motif chemokine ligand 9)
- C7 (complement C7)
- CLU (clusterin)
- GPM6B (glycoprotein M6B)

Down-regulated or lower (72):
IL1A INHBA MXRA7 CXCL3 ETS1 HMOX1 ZC3H12A TCN1 IL1RN SLC1A4 ELN B4GALT5 DUSP2 JAG1 PPIF CDCA4 DLC1 CXCL8 FST ICAM1 MMP3 JUN LSP1 MICAL2 BCL2A1
PDGFA PEG3 IL1B GADD45B MMP9 SERPINF1 CXCL1 TLR4 LPXN GLS TMEM185B IGFBP3 PRSS2 IL6 ADRB2 TNFAIP3 CD52 CTSG INHBB CDK5R1 CCND1 THBS1 MAP2K3 CYTL1 FOSL2
CD36 PTGS2 UGDH PHLDA1 FOSL1 ENC1 G0S2 STK17A EHD1 MARCKS SDC4 VCL DLK1 EMP1 CCND2 SELENOP ALOX5AP CHIC2 PELI1 AREG CRABP1 SERPINB2

Gene set: LJP006 HME1 3H-dasatinib-0.37
